BTNL9
Homo sapiens, Enrichr library LINCS L1000 CRISPR KO Consensus Sigs

Set type: genes differentially expressed after knockdown, knockout, mutation or overexpression of the named gene
Resource: https://maayanlab.cloud/sigcom-lincs/#/Download

Up-regulated or higher (245):
PTPRZ1, NDUFB5, HMMR, DAXX, SCN3A, SLC25A11, EPB42, EFHC2, PLK1, TSNAX, SUB1, CCL5, DEFA6, TSPAN7, CCNF, NEIL3, CBX3, FECH, PRDX2, HMGN2, PHB2, IKBKE, PLPP3, CXCL14, MS4A1,
MAT2B, SLC25A37, HMGN5, SEMA4C, PAH, THYN1, COPS4, APOBEC3B, GZMK, BCL11B, AKAP7, XPO7, CST7, SELENBP1, RPS5, CRKL, CLCN3, KLRB1, CPA3, DDX3Y, ALAS2, BTN3A1, BNIP3L, PRAME, NUCKS1,
SDHAF3, ABCC4, CTNNA2, NTRK2, PSMD10, PRIM1, CHN1, DCXR, AKT3, KDM5D, NANOG, CSGALNACT1, LDB2, AQP9, NUDT11, CD3E, PSIP1, SCGB1A1, GANAB, CSPG5, XCL1, ENO2, KRT15, MAD2L1, SAMSN1,
NDUFA9, WFDC1, BTN3A2, AKR7A2, COPS7A, SNX10, NUSAP1, SRGN, GPR171, FABP1, PLAT, NRN1, ATRAID, TMEM158, DEFA5, PRF1, SELL, PDE4B, FABP7, CD2, KCNJ2, GIMAP5, OLFM1, PHC1, BEX3,
ZNF226, ZBTB18, PCLO, SLC25A1, TFPI, NES, GABRP, GRIA2, SLC25A15, LBR, NELL2, ALDH6A1, HMGN4, FOXM1, JCHAIN, BIRC5, SLC16A1, DUT, TNC, CD59, HLA-DOB, RNGTT, HNMT, IL18RAP, GSAP,
TARP, SP3, NSL1, MIA3, DLK1, RACGAP1, DNASE1L3, OLFM4, PFDN5, FGF13, SLC15A2, DIRAS3, IL33, MRTFB, CTSO, ICMT, IGFBP1, TPI1, MANEA, ECI2, TRIB2, SORD, APOBEC3G, HMBS, APOC2,
SLC5A6, HLF, DRC9, SLC6A8, IL2RB, SPARC, DCK, TRMT5, FBXO11, PGAP3, HMGB2, CCNA2, RPA3, CDKN1B, NUP37, BNIP3, NPL, DPYD, PBX1, KLRK1, ZNF267, ALDH9A1, CD302, LSM2, USP9Y,
PSMA2, PTPN4, NEK2, B4GAT1, IDO1, NXT2, NCAPD3, HADH, GMNN, NPY1R, HEY1, EIF2AK1, SLC4A1, PLEKHA5, FGFR3, CCDC85B, DHTKD1, TMX1, CPVL, IL17RB, CD48, MAGEA3, GZMA, ALG6, HPF1,
SLC37A4, PPM1H, NUDCD3, SELENOP, ID4, AK4, IL27RA, SLC2A4RG, ITK, CHI3L2, GIMAP6, SERPINA1, OGFOD3, GALNT11, KIF20A, TMEM38B, NIPSNAP2, PRKD3, SLC22A4, RNASE6, MLF1, CCR7, NRGN, RPS4Y1, NTS,
PRKCA, ADAT1, ANKRD46, DNAJA3, SLAMF7, TMA16, CETN2, TAL1, GNG10, CADPS2, GRB7, ADAMDEC1, EIF1AY, TMEM106B, LTF, PAQR3, A2M, HAT1, ZNF32, TENT5C

Down-regulated or lower (243):
ABHD2 ABLIM1 AEBP1 AHNAK2 AHSA1 AKAP12 AKR1B10 AKR1C1 AKR1C2 AMOTL2 ANKRD11 AOPEP AREG ATP8B1 BCAR3 BGN BICD2 BIK BLNK BMP2 CA12 CA2 CALCA CCN2 CCNL1
CD37 CD55 CD9 CDA CDKN1A CDV3 CEACAM5 CEACAM6 CEMIP CILP CITED2 CLTB COL16A1 COL5A2 COMP CRABP2 CRIP1 CRK CRYAB CTSD CTSL CTSV CTSZ CTTN CUX1
CXCL8 DDX21 DDX3X DEFB1 DEPTOR DHRS2 DKK1 DLC1 DNAJB1 DNAJB2 DOCK9 ECM1 EGR1 EIF3A ELN EMP1 EPHA2 EPS8L1 EPS8L2 EZR F2RL1 FBXW7 FGFBP1 FHL2 FILIP1L
FLRT3 FN1 FNDC3B FOSB FOXD1 FRMD4B FYN G0S2 GAB2 GADD45A GAREM1 GAS6 GATA6 GCNT3 GPNMB GPRC5A GSN GSTP1 HACD2 HBEGF HMOX1 HNRNPAB HSPA1A HSPA6 HSPB1
HSPB8 HSPE1 HSPH1 IER5 IFI27 IFI44L IFI6 IFIT1 IFIT3 IGF1R INAVA INHBA INPP4B INSR IRF7 IRS1 ISG15 JMJD1C JMJD6 KDM6A KLF5 KLF6 KLHL24 KLK10 KLK11
KLK12 KLK5 KLK6 KLK7 KMT5B LAMB3 LAMC2 LAMP5 LCN2 LGALS3BP LMCD1 LOXL1 LRRFIP1 LTBP2 MALL MAP7 MAP7D1 MBD2 MBNL2 MCL1 MED13 MFAP5 MGLL MMP1 MMP3
MRPL18 MTUS1 MVP MX1 MXD4 MYC MYO1B MYOF MYRF NFKBIA NID2 NOTCH1 NPC1 NR4A2 NT5C2 NUDT9 NXN OAS1 OAS3 OLFML2A OSBPL2 PELI1 PERP PHACTR2 PIEZO2
PLAAT3 PLEKHM1 PLK2 PLK3 PMAIP1 POLD4 PPFIA1 PPP1R15A PRSS23 PTPRE PXDN RAB11FIP1 RAB5IF RABGGTB RFTN1 RHOD RRAGC RRAGD RRS1 RTN4 RUNX1 S100A10 S100P SEMA3B SERPINB2
SFRP4 SGK1 SH3BP4 SIK1 SLC12A2 SLC31A2 SLC38A1 SLPI SMAD3 SMAD7 SMC1A SOWAHC SOX4 SPRR2B SQSTM1 SS18 STAP2 STK38 SYNJ2 TACC2 TAGLN TAX1BP3 TCP1 TENT5A TGFA
TGM1 THBS2 THBS4 TIPARP TM4SF1 TMBIM1 TNFAIP3 TNIP1 TNNC1 TPD52L1 TPPP3 TTC39A TUBA4A TUFT1 ZBED2 ZMAT3 ZNF706 ZNF91
